Set: Bestatin (hydrochloride)_HOP62
Species: Homo sapiens
Database: Harmonizome dataset Tahoe Therapeutics Tahoe 100M Perturbation Atlas
Description: Bestatin (hydrochloride) perturbation in HOP62 cell line (Tahoe Therapeutics)
Set type: drug perturbation
Association: gene-drug perturbation associations by differential expression of gene following drug perturbation
Measurement: gene expression by RNA-seq

Increased expression (100):
- FN1 (fibronectin 1)
- ASPH (aspartate beta-hydroxylase)
- HSP90AB1 (heat shock protein 90 alpha family class B member 1)
- MCL1 (MCL1 apoptosis regulator, BCL2 family member)
- CANX (calnexin)
- PLEC (plectin)
- CD44 (CD44 molecule (IN blood group))
- ENO1 (enolase 1)
- SPARC (secreted protein acidic and cysteine rich)
- PLOD2 (procollagen-lysine,2-oxoglutarate 5-dioxygenase 2)
- EXT1 (exostosin glycosyltransferase 1)
- MYH9 (myosin heavy chain 9)
- ERRFI1 (ERBB receptor feedback inhibitor 1)
- SERPINE1 (serpin family E member 1)
- LDHA (lactate dehydrogenase A)
- VCL (vinculin)
- COL6A1 (collagen type VI alpha 1 chain)
- ITGB1 (integrin subunit beta 1)
- EGR1 (early growth response 1)
- THBS1 (thrombospondin 1)
- CLIC4 (CLIC family member 4)
- INHBA (inhibin subunit beta A)
- ITGA3 (integrin subunit alpha 3)
- CALR (calreticulin)
- PKM (pyruvate kinase M1/2)
- COL5A1 (collagen type V alpha 1 chain)
- IGF1R (insulin like growth factor 1 receptor)
- AHNAK (AHNAK nucleoprotein)
- NPM1 (nucleophosmin 1)
- PDE4D (phosphodiesterase 4D)
- PHLDA1 (pleckstrin homology like domain family A member 1)
- MACF1 (microtubule actin crosslinking factor 1)
- ATXN1 (ataxin 1)
- MLPH (melanophilin)
- IL1B (interleukin 1 beta)
- APP (amyloid beta precursor protein)
- IGF2 (insulin like growth factor 2)
- CALU (calumenin)
- CDH13 (cadherin 13)
- PCBP3 (poly(rC) binding protein 3)
- PPP1R15A (protein phosphatase 1 regulatory subunit 15A)
- MSN (moesin)
- TENM2 (teneurin transmembrane protein 2)
- GLIS3 (GLIS family zinc finger 3)
- LAMB3 (laminin subunit beta 3)
- COL6A2 (collagen type VI alpha 2 chain)
- HSP90B1 (heat shock protein 90 beta family member 1)
- HNRNPA2B1 (heterogeneous nuclear ribonucleoprotein A2/B1)
- HSPA5 (heat shock protein family A (Hsp70) member 5)
- LMNA (lamin A/C)
- PTPRF (protein tyrosine phosphatase receptor type F)
- VMP1 (vacuole membrane protein 1)
- DST (dystonin)
- HNRNPA1 (heterogeneous nuclear ribonucleoprotein A1)
- TNNC1 (troponin C1, slow skeletal and cardiac type)
- TPT1 (tumor protein, translationally-controlled 1)
- PTGS2 (prostaglandin-endoperoxide synthase 2)
- TPM4 (tropomyosin 4)
- VEGFA (vascular endothelial growth factor A)
- DDIT4 (DNA damage inducible transcript 4)
- IGFBP3 (insulin like growth factor binding protein 3)
- SCD (stearoyl-CoA desaturase)
- STC1 (stanniocalcin 1)
- YBX3 (Y-box binding protein 3)
- EMP1 (epithelial membrane protein 1)
- MMP14 (matrix metallopeptidase 14)
- SLC2A3 (solute carrier family 2 member 3)
- ATP2B1 (ATPase plasma membrane Ca2+ transporting 1)
- ABL2 (ABL proto-oncogene 2, non-receptor tyrosine kinase)
- NFE2L1 (NFE2 like bZIP transcription factor 1)
- TM4SF1 (transmembrane 4 L six family member 1)
- RAD21 (RAD21 cohesin complex component)
- PDE10A (phosphodiesterase 10A)
- RAI14 (retinoic acid induced 14)
- QSOX1 (quiescin sulfhydryl oxidase 1)
- COL4A2 (collagen type IV alpha 2 chain)
- APLP2 (amyloid beta precursor like protein 2)
- RABGEF1 (RAB guanine nucleotide exchange factor 1)
- PDLIM5 (PDZ and LIM domain 5)
- TGFB1 (transforming growth factor beta 1)
- SUPT5H (SPT5 homolog, DSIF elongation factor subunit)
- ALDH1A3 (aldehyde dehydrogenase 1 family member A3)
- GFPT2 (glutamine--fructose-6-phosphate transaminase 2)
- LOXL2 (lysyl oxidase like 2)
- ARL6IP1 (ARL6 interacting reticulophagy regulator 1)
- MPRIP (myosin phosphatase Rho interacting protein)
- SET (SET nuclear proto-oncogene)
- NUCKS1 (nuclear casein kinase and cyclin dependent kinase substrate 1)
- FOS (Fos proto-oncogene, AP-1 transcription factor subunit)
- GNPDA1 (glucosamine-6-phosphate deaminase 1)
- SDC4 (syndecan 4)
- SAR1A (secretion associated Ras related GTPase 1A)
- TXNIP (thioredoxin interacting protein)
- CALM1 (calmodulin 1)
- DNAJC5 (DnaJ heat shock protein family (Hsp40) member C5)
- BZW1 (basic leucine zipper and W2 domains 1)
- CTNNA1 (catenin alpha 1)
- DSCAM (DS cell adhesion molecule)
- PLAUR (plasminogen activator, urokinase receptor)
- TAC4 (tachykinin precursor 4)

Decreased expression (100):
GAPDH, MT2A, TRIO, FNDC3B, HMGA2, RPS6, NDRG1, SIPA1L3, FAM13A, KCNMA1, DTNA, TMSB10, WSB1, IL1RAPL1, GBE1, RNF145, APBB2, RPLP1, RPS19, ANKRD12, SPAG9, GOLGA4, SETD5, RPL34, TIMP1,
RPLP2, MAP1B, LUC7L3, FTL, USP3, DLG1, MAP4K4, RPL28, ANKRD11, MMP12, VIM, SLC25A37, BTAF1, RFX8, RPS12, FOXJ3, HSP90AA1, KMT2E, FTH1, CXCL8, ZNF638, PTK2, RAD51B, RPS8, RPL9,
ZNF292, JARID2, SMCHD1, NIPBL, LGALS1, MATR3, MARK3, NSD2, RPL32, MT1X, ATP13A3, QKI, PUM2, ESYT2, ADM, RPL23, NAV2, KHDRBS3, POM121, ZFAND3, MED13L, PSMD14, ASAP1, RPL11, SEC24A,
RPS16, MRPS6, ZFR, MAP3K2, ANTXR2, RPS20, CAMTA1, FNBP1, ECPAS, TENT2, RPS6KA5, RPS24, KCNQ5, RARS1, CENPF, KIF4A, VAPA, HELZ, RBM25, RPS29, SPIDR, UBE2D3, MICU1, RNF24, ASPM
